# 5151277

Organism: Homo sapiens
Source: DSigDB
Evidence: expression signature from Connectivity Map microarrays

Up in MCF7 cells (4):
- HMOX1 (heme oxygenase 1)
- CYP1A1 (cytochrome P450 family 1 subfamily A member 1)
- SLC7A11 (solute carrier family 7 member 11)
- CYP1B1 (cytochrome P450 family 1 subfamily B member 1)
